NFE2L2 KO MOUSE GSE18344 CREEDSID GENE 963 DOWN
Mus musculus (genes given as human orthologs), ChEA3 benchmark signatures

Content: genes that go down after a single transcription factor is knocked out, knocked down or overexpressed (GEO study)

Genes (373):
A4GALT, ABCA2, ABCB8, ABCC3, ACADS, ACKR2, ACKR5, ACOT7, ACSM1, ADA, ADAM15, ADAMTSL5, ADGRG1, ADI1, ADIG, AGPAT1, AKT1S1, ALPL, AOX1, APBA3, APLNR, APOC1, ARF5, ARHGDIA, ARHGDIG,
ARHGEF2, ARL8A, ARPC4, ASPRV1, ATF6B, ATP2A3, ATP6V0A1, B3GNT3, BCAM, BCKDHA, BLVRB, BPIFA1, BPIFB1, BPNT1, BRF2, BSG, BST2, BTG2, C1QC, C5AR1, CABIN1, CACNA1S, CANT1, CAPN1, CAVIN1,
CCAR2, CCDC85B, CD37, CD7, CD79A, CD8B, CD99, CDC34, CEBPB, CENPB, CFD, CHPF, CIDEC, CIRBP, CKB, CKM, CLDN3, CLN6, CLSTN1, CNFN, CNPY3, COQ8B, COX4I2, COXFA4, COXFA4L2,
CPT1B, CRCT1, CRLF1, CSK, CSRP1, CTSD, CTXN1, CTXN3, CWC22, CYP1A1, DDT, DEDD2, DEFB104A, DGAT2, DLL1, DMKN, DNAL4, DOLPP1, DPH7, DYNC1LI1, ECHS1, EEF1A2, EHMT2, EIF4G1, ELF3,
EPHB4, ETV5, EXOSC5, FADS2, FAM110A, FAM25C, FASTK, FETUB, FFAR4, FKBP8, FLNC, FOS, FOXF1, FOXJ1, FXR2, FZR1, G6PC3, GATD1, GATM, GCHFR, GDF15, GEM, GGCX, GHDC, GIPC1,
GIT1, GJA5, GLP1R, GM2A, GNA12, GNB2, GPC3, GPC5, GPLD1, GPR137, GPX2, GSR, GSTA3, GSTM1, GSTM2, GYS1, H3C2, HES6, HINT2, HIPK3, HMOX1, HNRNPL, HRAS, HSPA1A, HSPA1B,
HSPB1, HSPB2, HSPB7, HSPH1, IER2, IGFBP2, IGHG3, ILF2, ITGA3, ITGB6, JOSD2, JPT2, JUNB, KEAP1, KHDRBS3, KHSRP, KRT13, KRT15, KRT4, KRT79, KRTDAP, LCE1D, LCE3A, LCE3C, LDB1,
LFNG, LGALS3BP, LGALS7, LIPH, LORICRIN, LRG1, LRP5, LSM2, LTBP4, LTC4S, LY6D, LYPD2, MACROD1, MAFF, MAN2B2, MAP1LC3A, MAP4K2, MAPK13, MAPRE3, MARCO, MCCC2, MCRIP2, ME1, MGST3, MIR1199,
MKNK2, MLF2, MLLT1, MRC2, MRGPRF, MT3, MT4, MTA2, MUSTN1, MVB12A, MVD, MYH8, MYOT, NABP2, NARF, NCLN, NEB, NET1, NFE2L2, NFIC, NFIL3, NKX2-1, NNAT, NPTX1, NQO1,
OLFML2A, OLFML2B, ORAI2, ORM1, OSGIN1, OSR1, OTUB1, P4HA1, PARVG, PCP4L1, PDIA4, PECAM1, PEF1, PEX5, PFN1, PGLS, PHGDH, PI4KB, PIANP, PIP4K2C, PKM, PLA2G15, PLA2G4B, PLAUR, PLD3,
PLEKHJ1, PLET1, PLIN3, PLK3, PODXL2, PON1, PPP1R35, PPP1R37, PPP2R5B, PPP4C, PPP6R1, PRDX6, PRKCI, PSMB2, PSMC3IP, PSTPIP1, PTH1R, PTK7, PTMS, R3HDM4, RAB1B, RAC3, RAPGEF1, RARA, RARG,
RASIP1, RASSF3, RCC2, REG3G, RETN, RGL3, RNF5, RPRML, RPS4XP3, RRP9, RSL24D1, RSPH9, S100A1, SAXO4, SCAMP4, SCGB3A1, SDC4, SDF2L1, SELENOW, SEPTIN9, SERPINH1, SGPL1, SGSM2, SGTA, SH3GLB2,
SHC1, SIGLEC5, SINHCAF, SIRPA, SLC23A2, SLC25A1, SLC25A10, SLC27A1, SLC2A4, SLC35C1, SLC39A2, SLC5A12, SNCG, SOD3, SORBS3, SP3, SPINT2, SPR, SPRR3, SPTSSB, SQSTM1, SSBP4, ST3GAL4, STAT5B, STIP1,
STK25, STOM, SYTL1, TACSTD2, TAPBP, TCF3, TFEC, TGM1, THBS1, THRSP, TINAGL1, TLE5, TM7SF2, TMEM154, TMEM238, TMEM38A, TMEM45A, TMEM45B, TMEM59L, TNNC2, TNNT3, TNPO2, TOGARAM2, TOLLIP, TOMM40,
TRIM16, TRIM8, TRMT61B, TSLIG3C, TSPAN15, TSPAN5, TUBB4A, TXNDC5, TXNRD1, UBTF, UCP1, USF1, USP21, USP22, WDR1, WDR83OS, XRN1, YKT6, YWHAG, ZBTB45, ZCCHC3, ZDHHC1, ZFP36
